Berbamine (dihydrochloride)_HEC-1-A
Homo sapiens, Harmonizome dataset Tahoe Therapeutics Tahoe 100M Perturbation Atlas

Berbamine (dihydrochloride) perturbation in HEC-1-A cell line (Tahoe Therapeutics)

Set type: drug perturbation
Association: gene-drug perturbation associations by differential expression of gene following drug perturbation
Measurement: gene expression by RNA-seq

Increased expression (100):
NDRG1, IGFBP3, GBE1, SIPA1L3, PRELID2, PLEC, ERRFI1, FNDC3B, RBMS3, GPRC5A, PAX8, P4HA1, TEAD1, AGAP1, PSD3, LIMCH1, ITGA3, CCND1, RAD51B, FHIT, ANXA2, GNPDA1, HELZ, EGFR, FLNA,
CDCP1, RUNX1, KRT19, CD44, HMGA1, TPM4, UACA, ERO1A, ZFHX3, DIAPH2, LPP, HMGCS1, VCAN, FLNB, TANC2, ADAM10, PDGFC, ZFP36L1, SEPTIN9, TNIK, TMEM245, FMNL2, PPP1R13L, IMMP2L, ITGA6,
PTPN12, SPINT2, MYOF, SCD, YEATS2, AKAP12, PFKFB4, WWOX, NUP58, ARHGAP29, HSP90AA1, TBC1D5, NEK6, SRGAP1, INSIG2, HMGA2, THSD4, ARFGEF3, MACC1, VDAC1, KPNB1, FDPS, DLC1, SREBF2, ESYT2,
FGD4, AGRN, HSPD1, BCLAF1, UBASH3B, CAPN2, ANLN, CDK19, INSIG1, SMYD3, HSPG2, TAF15, YWHAZ, TBC1D22A, RBPJ, OSBPL10, PTGS1, PLEKHA1, ASAP1, DIAPH3, PPIA, IGF2BP3, BNIP3, RPS6KA2, MGAT5

Decreased expression (100):
TMSB10, RPS27A, UBC, RPL23, B2M, RPS8, FTL, APP, EEF2, TPT1, PTMA, HSPA5, RPL31, RPS19, RPL26, RPS3, RPL19, RPS12, ARL6IP1, SET, RPL12, NPM1, EIF4A2, RACK1, RPL37A,
RPL18, RPLP2, NAP1L1, EEF1G, AHNAK, RPL28, RBM25, MYL6, RPL13A, RPLP1, TMSB4X, RPS29, RPS17, LUC7L3, RPS5, RPS6, RPL35, RPL17-C18orf32, EIF3A, RPL32, HSP90B1, RPL5, RPL9, RPS16, RPL36,
YBX1, CANX, EIF1, RPL4, RPS27, GOLGA4, TOP2B, SQSTM1, RPS14, NFKBIA, ANP32B, CALM2, DNAJC5, KDM3A, DDX46, TXNRD1, RPL38, SDC4, RPL37, TPR, RPL7, ENO1, OGA, CCNL1, RPL30,
TAF1D, ATP1B1, ANKRD28, RPL7A, SEPTIN7, SKP1, RANBP2, ELF3, CTNNA1, RPL34, PAPOLA, AHI1, RPL14, ANKHD1, VPS13B, HNRNPC, RPS11, HNRNPH1, BHLHE40, DDX5, WWC1, KPNA1, PDIA4, SENP5, SRRM1
